Gene list: CPC006 MDST8 6H-chemistry 2804-10.0
Species: Homo sapiens
Database: Enrichr library LINCS L1000 Chem Pert
Set type: genes differentially expressed after treatment with a drug or compound
Resource: https://clue.io/

Up-regulated or higher (129):
- ABHD2 (abhydrolase domain containing 2, acylglycerol lipase)
- ADH5 (alcohol dehydrogenase 5 (class III), chi polypeptide)
- ADRA2B (adrenoceptor alpha 2B)
- AKAP13 (A-kinase anchoring protein 13)
- AKAP8L (A-kinase anchoring protein 8 like)
- AKAP9 (A-kinase anchoring protein 9)
- AKR1C1 (aldo-keto reductase family 1 member C1)
- AMZ2 (archaelysin family metallopeptidase 2)
- ANXA2P1 (annexin A2 pseudogene 1)
- AP2S1 (adaptor related protein complex 2 subunit sigma 1)
- APOOL (apolipoprotein O like)
- ARHGAP35 (Rho GTPase activating protein 35)
- ARID5A (AT-rich interaction domain 5A)
- ARL6IP1 (ARL6 interacting reticulophagy regulator 1)
- ARPP19 (cAMP regulated phosphoprotein 19)
- ASRGL1 (asparaginase and isoaspartyl peptidase 1)
- ATG4B (autophagy related 4B cysteine peptidase)
- ATG9A (autophagy related 9A)
- ATP2C1 (ATPase secretory pathway Ca2+ transporting 1)
- AURKA (aurora kinase A)
- BSPRY (B-box and SPRY domain containing)
- C5 (complement C5)
- CASP6 (caspase 6)
- CCDC25 (coiled-coil domain containing 25)
- CCHCR1 (coiled-coil alpha-helical rod protein 1)
- CCL25 (C-C motif chemokine ligand 25)
- CCR3 (C-C motif chemokine receptor 3)
- CCR9 (C-C motif chemokine receptor 9)
- CD40 (CD40 molecule)
- CD55 (CD55 molecule (Cromer blood group))
- CDC14B (cell division cycle 14B)
- CDC27 (cell division cycle 27)
- CDH3 (cadherin 3)
- CDHR1 (cadherin related family member 1)
- CELF3 (CUGBP Elav-like family member 3)
- CENPQ (centromere protein Q)
- CLEC16A (C-type lectin domain containing 16A)
- CNGB3 (cyclic nucleotide gated channel subunit beta 3)
- CNIH3 (cornichon family AMPA receptor auxiliary protein 3)
- COL11A2 (collagen type XI alpha 2 chain)
- COL1A1 (collagen type I alpha 1 chain)
- COPS8 (COP9 signalosome subunit 8)
- COPZ2 (coat protein complex I subunit zeta 2)
- COQ8A (coenzyme Q8A)
- CORO1A (coronin 1A)
- CREB3L1 (cAMP responsive element binding protein 3 like 1)
- CRY2 (cryptochrome circadian regulator 2)
- CSTF1 (cleavage stimulation factor subunit 1)
- CYP2J2 (cytochrome P450 family 2 subfamily J member 2)
- DCTD (dCMP deaminase)
- DEFB1 (defensin beta 1)
- DICER1 (dicer 1, ribonuclease III)
- DSG2 (desmoglein 2)
- DYNLT1 (dynein light chain Tctex-type 1)
- EHD1 (EH domain containing 1)
- EN1 (engrailed homeobox 1)
- ENPP1 (ectonucleotide pyrophosphatase/phosphodiesterase 1)
- EPOR (erythropoietin receptor)
- EPS8 (EGFR pathway substrate 8, signaling adaptor)
- ERBB3 (erb-b2 receptor tyrosine kinase 3)
- ERG (ETS transcription factor ERG)
- ERLIN1 (ER lipid raft associated 1)
- ESR1 (estrogen receptor 1)
- FABP5 (fatty acid binding protein 5)
- FAM234B (family with sequence similarity 234 member B)
- FBXL12 (F-box and leucine rich repeat protein 12)
- FLOT1 (flotillin 1)
- FN1 (fibronectin 1)
- FNBP1 (formin binding protein 1)
- FOSL2 (FOS like 2, AP-1 transcription factor subunit)
- GAPDH (glyceraldehyde-3-phosphate dehydrogenase)
- GDI2 (GDP dissociation inhibitor 2)
- GRID2 (glutamate ionotropic receptor delta type subunit 2)
- GYPA (glycophorin A (MNS blood group))
- HADHA (hydroxyacyl-CoA dehydrogenase trifunctional multienzyme complex subunit alpha)
- HAUS5 (HAUS augmin like complex subunit 5)
- HCG4B (HLA complex group 4B)
- HLA-DRA (major histocompatibility complex, class II, DR alpha)
- HNF4G (hepatocyte nuclear factor 4 gamma)
- HSP90B1 (heat shock protein 90 beta family member 1)
- HSPH1 (heat shock protein family H (Hsp110) member 1)
- IFNA2 (interferon alpha 2)
- IGHM (immunoglobulin heavy constant mu)
- IKBKB (inhibitor of nuclear factor kappa B kinase subunit beta)
- ITGB3 (integrin subunit beta 3)
- KLF3-AS1 (KLF3 antisense RNA 1)
- KLHL21 (kelch like family member 21)
- MARS1 (methionyl-tRNA synthetase 1)
- MELK (maternal embryonic leucine zipper kinase)
- MNAT1 (MNAT1 component of CDK activating kinase)
- MPC2 (mitochondrial pyruvate carrier 2)
- MPIG6B (megakaryocyte and platelet inhibitory receptor G6b)
- NABP1 (nucleic acid binding protein 1)
- NOS3 (nitric oxide synthase 3)
- NPBWR2 (neuropeptides B and W receptor 2)
- NPEPL1 (aminopeptidase like 1)
- NR2F6 (nuclear receptor subfamily 2 group F member 6)
- NREP (neuronal regeneration related protein)
- NVL (nuclear VCP like)
- PHGDH (phosphoglycerate dehydrogenase)
- PKP3 (plakophilin 3)
- PNLIPRP2 (pancreatic lipase related protein 2 (gene/pseudogene))
- POLE2 (DNA polymerase epsilon 2, accessory subunit)
- POU5F1P4 (POU class 5 homeobox 1 pseudogene 4)
- PPP1CC (protein phosphatase 1 catalytic subunit gamma)
- PPP1R7 (protein phosphatase 1 regulatory subunit 7)
- PTK2B (protein tyrosine kinase 2 beta)
- RAD50 (RAD50 double strand break repair protein)
- RBM15B (RNA binding motif protein 15B)
- REEP4 (receptor accessory protein 4)
- RETREG2 (reticulophagy regulator family member 2)
- RFPL2 (ret finger protein like 2)
- RITA1 (RBPJ interacting and tubulin associated 1)
- RPA1 (replication protein A1)
- RREB1 (ras responsive element binding protein 1)
- SLC27A3 (solute carrier family 27 member 3)
- SOX11 (SRY-box transcription factor 11)
- SPACA9 (sperm acrosome associated 9)
- SQOR (sulfide quinone oxidoreductase)
- TMEM97 (transmembrane protein 97)
- TRIM13 (tripartite motif containing 13)
- UBE2C (ubiquitin conjugating enzyme E2 C)
- UBE3B (ubiquitin protein ligase E3B)
- UBQLN2 (ubiquilin 2)
- UTP25 (UTP25 small subunit processome component)
- VIPAS39 (VPS33B interacting protein, apical-basolateral polarity regulator, spe-39 homolog)
- VWA7 (von Willebrand factor A domain containing 7)
- ZNF10 (zinc finger protein 10)
- ZNF586 (zinc finger protein 586)

Down-regulated or lower (49):
HOXA11 ENOPH1 PPIA KCNJ12 ZNF132 L1TD1 FYN ATP5PD AHNAK TLE6 GAL ID4 NR3C1 EHMT1 DOCK5 L1CAM HNRNPH3 CDC16 DNAH17 ARID5B NUP188 BBIP1 TUBB6 PIK3R4 RPP38
CELF2 PRPF18 ARHGEF4 DAXX CCL5 ATF1 NR3C2 CRYZ KAZN ANK1 BCKDHB CD164 IGF2BP2 BIRC2 DNAJC4 IMPG1 ANO10 IGF1R ALMS1 ITGA8 ABCE1 XBP1 IGFALS STAT5B
